# CPC006 A375 6H-pd 98059-10.0

Organism: Homo sapiens
Source: Enrichr library LINCS L1000 Chem Pert
Set type: genes differentially expressed after treatment with a drug or compound
Resource: https://clue.io/

Up-regulated or higher (2):
- IGF1R (insulin like growth factor 1 receptor)
- CLEC16A (C-type lectin domain containing 16A)

Down-regulated or lower (21):
TWF2 EHMT1 DR1 CALU NPRL2 APPBP2 DTNA C2 ATP5MJ AICDA HAVCR1 EPHA3 CDC14B CALM1 BAG4 ADAMTS7 FAM149B1 AGL ADAM10 BCAT1 GYG2
